Organism: Mus musculus
Source: Enrichr library RNAseq Automatic GEO Signatures Mouse
Set type: genes differentially expressed between conditions of a GEO RNA-seq study

Up-regulated or higher (250):
1600014C10Rik, 2610005L07Rik, 6820431F20Rik, A930018M24Rik, Abca3, Abhd2, Adora1, Agtr1a, Ahcyl, Als2, Amd2, Amigo1, Apcs, Apoa4, Apoc2, Aqp11, Arln, Asb18, Asic5, Asns, Atp10d, B3galnt1, B4galt5, BC002163, Bckdhb,
Bglap3, Camk4, Capza1-ps1, Catspere2, Ccl9, Ccnb1ip1, Ccnl2, Ccr3, Cd1d2, Cd209b, Ces1b, Cfap20dc, Ciapin1, Cish, Cnpy3, Col17a1, Col20a1, Col27a1, Col5a1, Cox6b2, Ctse, Cwf19l1, Cyp26b1, Cyp2a4, Cyp2c38,
Cyp2c39, Dedd, Dnah11, Dpy19l3, Dpys, Dsg1c, Dsp, Dusp7, Dvl1, E2f8, Echdc3, Eif3s6-ps2, Eif3s6-ps4, Eif5al3-ps, Elobl, Emp2, Eno1b, Enpp2, Ephb4, Ermard, Erp27, Extl1, Fam32a, Fdx1, Flvcr2,
Foxa2, Foxq1, Gabarapl1, Gata6, Gatm, Glo1-ps, Gm10182, Gm11331, Gm11868, Gm12191, Gm12222, Gm13456, Gm13841, Gm14542, Gm14567, Gm15459, Gm18180, Gm20426, Gm21092, Gm21286, Gm2427, Gm28040, GM28046, Gm29718, Gm3375,
Gm37515, Gm37784, Gm4287, Gm5828, Gm5869, Gm5970, Gm6123, Gm6166, Gm6733, Gm6882, Gm6916, Gm6969, Gm7809, Gm7887, Gm7993, Gm8116, Gm8210, Gm8420, Gm8494, Gm8797, Gm8893, Gm9843, Gpat3, H2-T10, Haus4,
Hdac1-ps, Hmgcl, Hsd17b6, Hsd3b2, Htr1d, Hyi, Id2, Ifi202b, Ifi44l, Ift57, Igfbp2, Igfbp3, Igsf23, Ildr2, Klhl26, Klhl33, Kpna2rt, Lnx1, Lratd2, Meiob, Mup-ps10, Mup-ps4, Mup9, Mx2, Myom2,
Myrf, Nat8b-ps, Ncoa4-ps, Neto1, Nhlh2, Notch2, Nr1i3, Nr2e1, Nrbp2, Nudt18, Pcna-ps2, Pcp4l1, Pde4c, Phf20, Phlda1, Pik3c2g, Pla2g12a, Pla2g6, Plxnc1, Prelid2, Prkn, Prlr, Prrg1, Prxl2b, Pyroxd2,
Qng1, Rab11fip4, Ralgps2, Rassf7, Rgs3, Rassf4, Rnase4, Rnaset2a, Rnf26rt, Rnps1-ps, RP23-9C19.1, Rpl15-ps6, Rpl3-ps1, Rpl34-ps1, Rps13-ps1, Rps19, Rps2-ps10, Rps3a2, Rps3a3, Rps6ka1, Rps8, Rtn4rl1, Rtraf-ps, Sae1, Samd1,
Sdr42e1, Serpina11, Serpina3c, Serpinb8, Slc10a2, Slc15a2, Slc1a1, Mup1, Slc35h1, Slc39a2, Slco1a4, Slk, Snhg11, Sntg1, Sntg2, Socs2, Sod3, Sorl1, Sparc, Stambp-ps1, Surf6, Synj2, Tagap, Tcf24, Tcp11l1,
Tdg-ps, Tdg-ps2, Tgm1, Timp2, Tmem51, Tmprss2, Tmt1a3, Tnip1, Tpo, Trhde, Trim34b, Tstd1, Ttbk1, Ttc39a, Ube2ql1, Ubiad1, Ugt1a9, Vldlr, Vmn1r51, Vtcn1, Vwce, Wdr72, Xaf1, Zfp264, Zfp30

Down-regulated or lower (250):
Sc5d, Tmem147, Rnase2a, Acacb, Plppr5, Mccc1, Dars1, Acss2, Plekha8, Tmem260, Gm15501, Ulk2, Gm10642, Stat1, Mindy2, Kyat3, Hjv, Eno1, Dhx40, Utp14b, Mup12, Cenpl, Serpina1c, Ncoa4, Plekhb2,
Ces2c, Mup-ps1, H1f2, Trim34a, Mug7-ps, Nnmt, Hspa5, Micu2, Slc17a8, Cd59a, Mme, Zfp125, Zfp982, Rab11b-ps2, Slc15a5, Lrit1, C9, Rpl23a-ps3, Mup-ps14, Eif3j1, Mup18, Srp54a, Ugt3a1, Nudcd1, Adh6-ps1,
Pstpip2, Carnmt1, Hdac1, Robo1, Sec14l4, Mup8, Cyp4a12b, Chrna4, Pcna, Mug2, Tmed2b, Synm, Kmo, Mup3, Mup15, Mup2, Serpina1d, Scd1, Serinc2, Rpl15-ps3, Sfxn2, Rps13-ps2, Spryd7, Snrpn, Gm5995, Gm5641,
Gm2574, Sucnr1, Dnaja4, Tdo2, Habp4, Bnip3l, Ugt2b38, Bhmt, Zfp985, Igfbp1, Akr1c19, Fabp4, Mcm6, Serpina3k, Pfkfb1, Slc41a2, Zfp874a, Tmem135, CAAA01180111.1, Kcnk10, Galnt15, F830016B08Rik, Enpp6, Mup11, Acsl5,
Cd300ld, Frmd4b, Rpl3, Acaca, Cebpe, Cyp2d40, Trim30d, Btnl9, Hsd3b5, Mup-ps19, Angptl4, Mup21, Tfrc, Selenbp2, Rtn4ip1, Dusp1, Mup-ps16, Zc3h12d, Dbi, Serpina12, Mki67, Rps13, Camk2b, Cyp2c55, Hspa8,
Mlh1, Adipor2, Mup-ps7, Gbe1, Znf41-ps, Me1, Capza1, Rpl30, Dct, C6, Btg2, Gm13461, Spc25, Srd5a2, Fabp5, Gabrb3, Abcd3, Lpin2, Fads2, Crp, Gvin1, Iigp1c, Mpeg1, Xdh, Sord, Gm13244,
Serpine2, Nat8f5, Hsp90b1, Ndufs5, Gm7332, Ppp1r9a, Plin2, Acp3, Ces1g, Tmeff2, Cyp4v3, Cyb561, Gm10288, Trim12a, Alas2, Ddah1, Hmgb3, Slc18a1, Pnpla5, Ppp1r3e, Gm5138, Raet1d, Ifi204, Rps3a1, Mup14,
Bco2, Tgtp2, Adrm1b, Mup7, Mttp, Mup16, Pttg1, Ugt1a5, Chd9, Lrit2, Lipg, Atxn10, Mup17, Rpl34, 2010315B03Rik, Aadac, Aqp4, Gm6863, Serpina1e, Chp1, Gnat1, S100a10, Gm15387, Kpna2, Gm5345,
Cdcp1, Trp53inp1, Pin4-ps, Serpinb1a, Ifi206, Slc1a2, Cps1, Mup-ps12, Vwa8, Krt23, Hsd17b12, Gm10241, Hmgn2, Pdia3, Zfp534, Sugct, Tiam2, Me3, Rab6b, Ttc38, Fam47e, Pik3c2a, Acly, Capn3, Akr1c12,
Anxa5, Clec2h, Ugt1a6a, Copa, Cpq, Ahcy, Nlrp12, Ces2e, Tat, Pgm3, BC048546, Abcg2, Tm7sf3, Clec7a, Gvin3, Cnbd2, Cep85, Elovl6, Erbb4, Ighm, Mup20, Mcam, Vcam1

Gene list: Genetic Model Iron Deficiency GSE86292 1
Study: GSE86292
